Gene set: 3hr dexamethasone
Species: Rattus norvegicus
Database: Enrichr library TG GATES 2020
Set type: genes differentially expressed in rat or human cells and tissues after a compound
Resource: https://toxico.nibiohn.go.jp/english/

Genes (1372):
2610008E11Rikl, Aatf, Abcg1, Abhd14a, Abhd5, Abhd6, Ablim3, Abtb3, Acat2, Acbd4, Acer2, Ackr3, Ackr4, Acsm5, Actn1, Adamts1, Adcyap1r1, Add3, Adgre1, Adgre5, Adgrf5, Adgrg2, Adgrv1, Adipor2, Adora1,
Adprm, Adra2b, Aebp2, Afap1l2, Afg2b, Agl, Aifm2, Akap12, Akap13, Akap8l, Alas1, Aldh1a3, Alg14, Alg2, Alkbh1, Alkbh2, Alpl, Als2cl, AMD2, Amigo2, Amot, Anapc2, Angpt2, Angptl4, Ankh,
Ankrd44, Anks4b, Ano6, Antxr2, Dao, Ap3m2, Apbb2, Apbb3, Apex1, Apln, Aplnr, Apoa5, Apol9a, Aqp11, Arfip1, Por, Arhgap12, Arhgap21, Arhgap23, Arhgap24, Arhgap30, Arhgap45, Arhgap6, Arhgef19, Arhgef26,
Arhgef37, Arid5b, Arl11, Arl8b, Armc1, Armc9, Arnt, Arrb2, Arrdc3, Arsb, Asl, Aspa, Asxl1, Atad3a, Tat, Atf7ip, Atl1, Atl2, Atp6v0e2, Atp7b, Atp8a1, Atp8b1, Atxn1l, Avl9, Avpr1a,
Axin2, B3galnt1, B3galt6, B4galnt1, Bag2, Bag5, Baiap2, Baiap2l1, Bambi, Baz1a, Bbc3, Bbs4, BCL2A1A, Bcl2l1, Bcl2l11, Bcl6b, Bco1, Bcor, Bhlha15, Bhlhe22, Birc2, Bmf, Bmp4, Bmpr2, Bnip3l,
Brd10, Brix1, Btrc, Bysl, C11h21orf91, C11h3orf70, C13h1orf115, C1h11orf24, C1h19orf12, C1qtnf2, C2h1orf162, C2h5orf22, C5h1orf210, C9h2orf69, Cables2, Cacul1, Calml4, Caprin2, Card10, Carhsp1, Casp2, Casp3, Casp8, Cav2, Cblb,
Ccdc117, Ccdc125, Ccdc134, Ccdc186, Ccdc86, Ccl24, Ccl6, Ccn2, Ccnd1, Ccnd2, Ccne1, Ccng1, Ccng2, Ccno, Ccnyl1, Ccr5, Ccser2, Cd163, Cd180, Cd200, Cd200r1l, Cd48, Cd53, Cd83, Cdc20,
Cdc37l1, Cdc42ep2, Cdc42ep3, Cdh11, Cdk11b, Cdk2ap2, Cdk7, Cdkn1a, Cdyl, Cebpd, Cebpz, Cenpk, Cep152, Cep170, Cep44, Cep70, Cers2, Cers6, Cfap20, Cgn, Chac2, Chd1, Chd1l, Chd7, Chek1,
Chic1, Chlsn, Chn2, Cidea, Cidec, Cinp, Cipc, Cisd2, Cited2, Cklf, Cks1b, Clcn6, Cldn14, Cldn25, Cldn3, Clec4a2, Clec9a, Clint1, Cmip, Cmpk2, Cmtm3, Cmya5, Cnn2, Cnn3, Cnot4,
Cnpl, Cnppd1, Cnrip1, Col1a2, Col4a3, Coq10b, Corin, Coro1a, Cotl1, COX20B, Cpne8, Cpt2, Crb3, Cry2, Crybg2, Crybg3, Csgalnact1, Csk, Csnk1d, Csrnp1, Csrp1, Ctdsp2, Ctdspl, Ctla2a, Ctps1,
Cul5, Cxadr, Cxcl1, Cxcl10, Cxcl11, Cxcl12, Cxcl9, Cxxc5, Cyb561a3, Cybb, Cyp26a1, Cyp26b1, Cyp27a1, Cyp2a1, Cyp2j3, Cyp4a8, Cyp4b1, Cyp7a1, Cyria, Cyth1, Dab2, Dapk1, Dbn1, Dbndd2, Dcaf13,
Dcaf5, Dcaf8, Dck, Dcn, Ddit4, Ddx10, Ddx18, Ddx21, Ddx31, Ddx60, Degs1, Depdc7, Dhrs3, Dhx30, Dhx36, Dimt1, Dipk1a, Dipk1c, Dipk2a, Dlg3, Dnaaf9, Dnajb9, Dnajc12, Dnm1l, Dnmbp,
Dock10, Dock11, Dpy19l4, Dtx3l, Dtx4, Dusp1, Dusp14, Dusp5, Dusp6, Dynll2, Dyrk2, E2f5, Ece1, Ecpas, Ecscr, Edem1, Ednrb, Eef1akmt2, Eef1e1, Eeig1, Eepd1, Efna1, Efna5, Egr1, Eif1a,
Eif2ak3, Eif2b1, Eif2b3, Eif2s1, Eif4e3, Elac2, Ell2, Eml4, Enc1, Enpp5, Eola1, Ep300, Epha3, Ephb4, Ephx2, Eppk1, Eps8, Eps8l2, Erbb3, Erg, Eri2, Esco2, Esf1, Esrra, Etfrf1,
Etnk2, Ets2, Etv3, Eva1a, Eva1b, Evi2b, Exo5, Exoc3l2, Exoc8, Exosc1, Exph5, Extl1, F3, Fahd1, Fam107b, Fam117b, Fam120c, Fam149a, Fam171a1, Fam20c, Fam220a, Fam222a, Fam43a, Fam91a1, Fasn,
Fat4, Faxdc2, Fbxl17l1, Fbxo28, Fbxo34, Fbxo5, Fbxw2, Fcmr, Fem1a, Fem1c, Fermt2, Fgr, Fkbp5, Flii, Flot1, Flt1, Fmo2, Fmo4, Fnip1, Fnip2, Foxa2, Foxh1, Foxk2, Foxo3, Fpgs,
Frat2, Frg1, Frmd4b, Fsd1l, Ftsj3, Fxyd1, Fyb1, Fzd4, Fzd5, Fzr1, Gab1, Gabpb1, Gadd45a, Gadd45b, Gadd45g, Gadl1, Gar1, Gart, Gas1, Gas5, Gata4, Gatm, Gbp2, Gbp7, Gca,
Gcgr, Gclc, Gcnt2, Gde1, Gemin4, Gimap4, Gimap5, Gipc3, Glcci1, Gls, Glyctk, GM28035, Gmps, Gne, Gnl2, Gnl3, Gnpat, Gopc, Got1, Gpam, Gpatch4, Gpcpd1, Gpd1l, Gpr137b, Gpr146,
Gpr37, Gprc5c, Gpsm2, Gramd2b, Gramd4, Grb2, Grb7, Greb1l, Grem2, Grhl3, Gse1, Gskip, Gstp1, Gtf2e1, Gtpbp4, Gucd1, Gucy1b1, Gucy2c, Gulp1, Gzma, H1f0, H2AW, H2bc21, H6pd, Hapstr1,
Hck, Hdhd3, Heatr1, Hectd3, Hecw2, Helz2, Herc3, Herpud1, Herpud2, Hes6, Hexim1, Hipk2, Hivep1, Hjv, Hmcn2, Hmgxb3, Hnf1b, Homer1, Hopx, Hpcal1, Hpgd, Hps4, Hrk, Hs2st1, Hsd17b2,
Hsf1, Hspa13, Hspa1a, Hspb8, Hyal2, Hykk, Hyls1, Ica1, Icam1, Icam2, Id2, Id3, Id4, Ier3, Ier5, IFI211, Ifi35, Ifih1, Ifitm1, Ifitm3, Ifrd1, Igfals, Igll2, Igsf6, Ihh,
Il17ra, Il1a, Il1b, Il1r1, Il2rg, Il6r, Il6st, Il7, Imp3, Impact, Inhba, Inhbe, Inpp1, Inpp5d, Inpp5f, Insig2, Irak2, Irf1, Irf6, IRGM1, Irgm2, Irgq, Irs1, Irs3, Irx1,
Isg15, Islr, Itga5, Itgae, Itgb3bp, Itpr1, Ivns1abp, Jade1, Jam2, Jam3, Jchain, Jmjd6, Jun, Jup, Kalrn, Kank1, Kank2, Kbtbd2, Kcnh1, Rerg, Elk3, Kcnj8, Kcnk5, Kctd2, Kdr,
Khnyn, Kif11, Kifc3, Kin, Kitlg, Klf12, Klf15, Klf3, Klhl23, Klhl25, Klhl8, Kng2, Kras, Krr1, Krt18, Krt87, Kti12, L3mbtl3, Lamc1, Lasp1, Lcp1, Ldaf1, Ldlr, Ldlrad4, Lgmn,
Lgsn, Lilra5, Lima1, Limch1, Limk2, Lims2, Lmna, Lmo4, LOC100909675, LOC100910558, LOC100910973, LOC100911534, LOC100912041, LOC100912151, LOC100912167, LOC100912469, LOC102546432, LOC102546572, LOC102546784, LOC102547700, LOC102550246, LOC102550606, LOC102552369, LOC102554026, LOC102554398,
LOC102554796, LOC102555400, LOC102557498, LOC120102855, LOC290071, LOC501038, Lpar1, Lpar6, Lpcat3, Lpin1, Lpin2, Lpxn, Lratd2, Lrig1, Lrig3, Lrp3, Lrrc28, Lrrc4c, Lrrc8d, Lrrfip1, Lsm11, Ltbp4, Ltv1, Lum, Lurap1l,
Ly86, Lysmd2, Lysmd3, Lysmd4, Lyst, Lyve1, Mab21l3, Mafb, Mafk, Magi3, Mak16, Manba, Map1b, Map2k6, Map3k6, Map4k4, Map7, Map7d1, Mapk14, Mapk6, Mapkapk2, Marcks, Mark3, Mb21d2, Mblac1,
Mbnl2, Mcf2l, Mcm6, Mdc1, Mdm2, Mdn1, Mecom, Med13l, Med4, Med7, Mef2c, Meis1, Meis2, Mettl15, Mettl16, METTL7A1, Mex3b, MFSD14A, Mfsd2a, Mfsd6, Mgp, Mical2, Mid1ip1, Mif4gd, Mims2,
Mknk2, Mmp14, MOBQ4, Morc4, Mpg, Mphosph10, Mpp3, Mrm3, Mrnip, Mrpl47, Mrps2, Mrps31, Mrs2, Msh3, Msl3l2, Msrb1, E2f2, Mt2, Mtap, Mturn, Mx2, Mybbp1a, Mybl1, Myc, Mylip,
Myo6, Myorg, Naa25, Naaa, Nacc2, Nampt, Nat10, Nav2, Ncald, Ncdn, Nceh1, Ndrg1, Ndufaf4, Nedd4l, Nedd9, Nek7, Neurl1, Nfam1, Nfe2, Nfe2l2, Nfkbia, Nfkbiz, Nfrkb, Nfyb, Nifk,
Nip7, Nle1, Nmd3, Nmrk1, Nnmt, Noa1, Nob1, Noc2l, Noc4l, Nol8, Nol9, Nolc1, Nop14, Nop16, Nop2, Nop56, Nop58, Npl, Nr0b2, Nr1h4, Nr2c1, Nr2f2, Nr5a2, Nrep, Nrp1,
Nrp2, Nrros, Nsun6, Ntmt1, Nudt21, Nudt3, Nudt4, Nufip1, Nxpe2, Oaf, Oaz2, Odc1, Ogfod1, Onecut2, Orai3, Orm1, Ormdl3, Os9, Osbpl11, Osgin1, Otub2, Otud4, Otud6b, Otulinl, P2rx7,
P2ry1, P2ry12, P2ry14, Pa2g4, Pacsin2, Pacsin3, Pak1, Pak1ip1, Palld, Palmd, Paox, Paqr7, Paqr8, Parp14, Parp16, Parp9, Paxip1, Pbx2, Pcdh20, Pced1b, Pcgf6, Pdcd2l, Pde4b, Pdgfrb, Pdk4,
Pdp2, Per2, Pes1, Pex11a, Pfkfb3, Pgam5, Pgcka1, Pgpep1, Phax, Phlda3, Phldb2, Phtf2, Pi4k2b, Pik3ap1, Pik3r1, Pilra, Pinx1, Pip5k1c, Pitpnb, Pitpnm2, Pkdcc, Pkig, Pklr, Pkn2, Pla2g12a,
Pla2g4a, Plau, Plcxd2, Pld1, Plekha3, Plekha4, Plekha5, Plekha6, Plekhf1, Plekhm3, Plin2, Plpp3, Plpp6, Plscr1, Plxnd1, Pmm1, Pmvk, Pnisr, Pno1, Pnrc1, Pnrc2, Poglut3, Pold3, Polg2, Polr1a,
Polr1b, Polr1c, Polr1e, Polr1f, Polr1g, Polr3d, Polr3g, Pomk, Ppan, Ppara, Ppargc1b, Ppat, Ppcs, Ppfibp1, Ppfibp2, Ppil4, Ppl, Ppm1h, Ppme1, Ppp1r10, Ppp1r15a, Ppp1r15b, Ppp1r3b, Ppp2ca, Ppp2r2b,
Ppp2r5a, Pprc1, Pptc7, Prc1, Prdm10, Preb, Prelid2, Prelid3b, Prf1, Prkaa1, Prkab1, Prkag2, Prkd3, Prmt3, Prmt7, Prodh1, Proser1, Proser2, Prox1, Prss23, Prune2, Psat1, Psd3, Ptgfr, Pth1r,
Ptpn1, Ptpn18, Ptpn2, Ptpn21, Ptprc, Ptpro, Ptrh2, Pus1, Pus3, Pvr, Pwp2, Pxdc1, Pxmp4, Pxylp1, Pycard, Pyroxd2, R3hdm2, Rab30, Rab32, Rab3gap1, Rab40b, Rabep1, Rad17, Ranbp2, Rapgef5,
Raph1, Rarb, Rarg, Rasal2, Rasgrp2, Rassf1, Rassf3, Rassf4, Rassf6, Rassf7, Rb1, Rbm17, Rbm25, Rbm27, Rbm43, Rcan1, Rcbtb1, Rchy1, Rcl1, Rcn1, Rell1, Repin1, Reps1, Resf1, Retreg1,
Rev3l, Rffl, Rfx5, Rfx7, RGD1559600, Rhob, Rhobtb1, Rif1, Rin2, Riok1, Riok2, Riox1, Riox2, Ripk4, Rnasel, Rnd3, Rnf125, Rnf138, Rnf139, Rnf144b, Rnf157, Rnf8, Rngtt, Rnps1, Rock2,
Rora, Rpf2, Rpl7l1, Rpp38, Rps13, Rps24, Rps27l, Rrp12, Rrp15, Rrp1b, Rrp7a, Rrp8, Rrp9, Rrs1, RT1-Da, RT1-S3, Rtn4, Rtn4rl1, Rtn4rl2, Rtp3, Rtp4, Rusc2, Rwdd3, S1pr1, S1pr2,
S1pr3, Samd9l2, Sar1b, Sash1, Sash3, Sbk1, Scd, Sclt1, Sdad1, Sdc1, Sdc4, Sdr42e1, Sds, Sec14l2, Sec16b, Sec22b, Sec23b, Selenoi, Selenow, Sema4a, Sema6a, Sema6d, Sephs2, Serpinb9, Sertad3,
Sesn1, Sesn2, Sfxn1, Sgk1, Sgms1, Sgpl1, Sgsm2, Sh3bp2, Sh3bp5, Sh3pxd2b, Shb, Shf, Shisa3, Shoc2, Shprh, Shq1, Sidt2, Sigmar1, Sirpa, Sirt3, Skida1, Slc12a3, Slc12a7, Slc13a4, Slc13a5,
Slc15a3, Slc16a10, Slc16a12, Slc17a2, Rfc1, Slc19a2, Slc20a1, Slc22a23, Slc25a15, Slc25a25, Slc25a29, Slc25a32, Slc25a33, Slc2a1, Slc2a5, Slc2a9, Slc30a10, Slc34a2, Slc35a4, Slc35c2, Slc38a2, Slc39a14, Slc3a2, Slc43a1, Slc49a4,
Slc4a7, Slc5a3, Slc67a2, Slc6a1, Slc7a1, Slc7a2, Slco1a6, Slco2b1, Slfn3, Slfn5, Sltm, Smad6, Smagp, Smap1, Smim3, Smlr1, Smn1, Smtn, Snx2, Snx5, Sowahc, Sox18, Sox4, Sparcl1, Spast,
Sphk2, Spink1, Spns2, Sppl3, Spring1, Sprtn, Spry4, Spsb1, Spsb4, Sptbn2, Sptssa, Sqle, Srfbp1, Srsf10, Srsf4, Srxn1, Ssbp3, Ssx2ip, St3gal6, Stac3, Stambpl1, Stard10, Stard13, Stbd1, Steap3,
Stim2, Stom, Ston2, Stx17, Stx2, Swap70, Syncrip, Syne2, Synpo, Tacc1, Taf1d, Taf4, Taf4b, Taf5, Tagln2, Taok3, Tapt1, Tasor2, Tbc1d15, Tbx3, Tcf19, Tcf21, Tcf7, Tcf7l1, TCPM1,
Tdo2, Tdrd7, Tef, Tefm, Tekt5l1, Tent4a, Tent5a, Tesk2, Tex10, Tfcp2, Tfec, Tfrc, Tgfb1, Tgif1, Tgm2, Tgoln2, Thg1l, Thnsl1, Thoc5, Timm8a1, Timm9, Tinagl1, Tiparp, Tjp2, Tjp3,
Tle1, Tle3, Tlnrd1, Tlr1, Tlr2, Tlr8, Tm6sf1, Tma16, Tmbim7, Tmem109, Tmem140, Tmem150c, Tmem185b, Tmem218, Tmem252, Tmem37, Tmem38b, Tmem39a, Tmem51, Tmprss2, Tnfaip2, Tnfaip8l1, Tnfrsf11b, Tnfrsf12a, Tnfrsf1b,
Tnk2, Tnni3, Tnrc18, Tnrc6b, Tom1l2, Top2a, Topbp1, Tor1b, Tp53bp2, Tp53i11, Tp53inp1, Tp53rkb, Tpbg, Tppp, Tprn, Traf3ip2, Tram1, Trappc10, Trib1, Trim14, Trim26, Trim27, TRIM34B, Trim47, Trim5,
Trim65, Trmt10c, Trmt2a, Trmt6, Trmt61a, Tsc22d1, Tsc22d2, Tsc22d3, Tspan12, Tspan15, Tspan18, Tsr1, Tst, Tstd3, Ttc23, Ttc7b, Tubb5, Tut1, Txlng, Tyw1, U2af1, U2af1l4, Ubap1, Ubash3b, Ube2b,
Ube2c, Ube2d1, Ube2g2, Ube2h, Ubiad1, Ubtd1, Ubxn2a, Ufl1, Unc5cl, Upk1b, Urad, Urb1, Usp1, Usp10, Usp2, Usp36, Usp38, Utp15, Utp23, Utp25, Utp3, Utp4, Utp6, Uvrag, Uxs1,
Vasn, Vcl, Vcpip1, Vps54, Vsig10, Wasf1, Wasl, Wdfy1, Wdr12, Wdr3, Wdr43, Wdr44, Wdr74, Wdr75, Wdr89, Wdr91, Whamm, Wipf1, Wsb1, Wwc1, Xcl1, Xiap, Xk, Xpo5, Ypel2,
Ypel5, Zbtb20, Zbtb4, Zbtb42, Zc3h15, Zc3h8, Zcchc17, Zcchc24, Zeb2, Zfand2a, Zfp189, Zfp207, Zfp217, Zfp281, Zfp330, Zfp367, Zfp36l1, Zfp395, Zfp410, Zfp422, Zfp467, Zfp521, Zfp568, Zfp592, Zfp608,
Zfp612, Zfp618, Zfp622, Zfp639, Zfp655, Zfp68, Zfp697, ZFP740, ZFP750, Zfp84, Zfpm1, Zfyve21, Zfyve26, Zmiz2, Zmynd8, Znhit6, Znrf2, Zscan26, Zscan5b, Zswim6, Zswim8, Zzz3
